Organism: Homo sapiens
Source: Enrichr library LINCS L1000 Chem Pert
Set type: genes differentially expressed after treatment with a drug or compound
Resource: https://clue.io/

Up-regulated or higher (24):
ARID4B, CASP10, BAZ2A, ASRGL1, BGN, SLC27A3, ADCY2, LSM14A, ADH5, BNIP3, BTF3P11, AP1M2, CCHCR1, COLGALT2, BLK, BBS4, CCKBR, ELAVL4, CCL18, ASB4, CRYGA, USP14, SOX11, MFNG

Down-regulated or lower (11):
CCND2, HUNK, SYNRG, MOG, CEP104, XK, ODR4, ERG28, TAF6, TGM3, HUS1

Gene set: CPC015 MCF7 24H-altrenogest-10.0
